# LJP009 A549 24H-MLN-8054-1.11

Organism: Homo sapiens
Source: Enrichr library LINCS L1000 Chem Pert
Set type: genes differentially expressed after treatment with a drug or compound
Resource: https://clue.io/

Up-regulated or higher (23):
LAMB1, CDC42EP3, GLIPR1, TRIM22, RFX5, MT2A, MIR22HG, GADD45A, ZMAT3, RPS27L, MT1E, SERPINE1, BAX, PLEKHM1, CD44, DDB2, FDXR, BTG2, FAS, MT1X, CDKN1A, TNFRSF10B, SESN1

Down-regulated or lower (6):
- BGN (biglycan)
- CD36 (CD36 molecule (CD36 blood group))
- CDC45 (cell division cycle 45)
- SEH1L (SEH1 like nucleoporin)
- TXNDC9 (thioredoxin domain containing 9)
- WIF1 (Wnt inhibitory factor 1)
